# PTEN DELETION human GSE6263 sample 86

Organism: Homo sapiens
Source: Enrichr library Gene Perturbations from GEO
Set type: genes differentially expressed after knockdown, knockout, mutation or overexpression of the named gene
Resource: http://www.ncbi.nlm.nih.gov/geo/

Up-regulated or higher (318):
INTS13, CTNNAL1, METTL9, PPP1R14B, SEC31B, REXO2, ATP5MC1, MRPL18, PSMB7, STRAP, CCT3, IFI30, MRPL39, ACOT13, SDC4, RPS27L, MRPS30, FTH1, ATP6V1F, EIF6, GBE1, RPL41, NDUFAB1, DDIT4, RPS27A,
ENOPH1, UQCRQ, LGALS3BP, CRELD2, NDUFA9, PSMA3, SMURF2, KRT8, LIMA1, MAPK6, S100A6, ATXN10, UQCR11, ISG15, RPS2, CORO1C, VDAC1, MRPL42, EIF3D, KARS1, AP3S1, SFN, PSMB3, VAMP8, LPAR1,
EIF3I, PPA1, ATP5MF, SRP19, CDKN1A, PRDX4, FDXR, PSMB5, TXN, ZMPSTE24, PHLDA2, PSMB4, TNFRSF21, ACTR10, ANXA3, SERPINB5, ALDH2, BEX3, ACTG1, TMEM9B, NDUFB5, UQCRC1, RTRAF, POLR2G, RPL36AL,
C1QBP, PLK2, PGM1, VDAC2, ACTN1, RPL27, ABCE1, MRPS17, PGAM1, ATP5MC3, BAG3, CKB, HLA-B, ATP5MJ, RPL35, YBX3, CAV2, PABPC1, PFN2, KRT10, UFC1, SYNGR2, HMGN3, MMADHC, DUSP5,
FTH1P5, BZW2, PSME1, CIAO2B, NDUFB2, RHOD, TUBA1B, FTL, IFITM2, DNAJB1, EIF3E, ADAM9, PSMB2, FXYD5, TUFM, RPS13, UBE2D3, DDB2, RPS20, ALDOA, PDGFC, PSAP, VAPA, YWHAZ, CYB5B,
KPNA2, EIF2B2, COXFA4, HSPB1, TIGAR, SEC61G, EEF1A1, CLIC1, GAPDH, COX7B, NDUFB3, PLAU, RPL10, NPM1, PSMA5, ARF4, TENT5A, CAPZA1, TARS1, COX6A1, COX7C, COX7A2, NBPF10, TFRC, ATP5PF,
ARCN1, TIMM17A, RAB11A, HIGD1A, EPHA2, PSMA4, CPA4, ATP5PO, COTL1, CYCS, TOB1, TPD52L1, RAC2, TRIAP1, BTG3, OAT, HSPE1, TAF10, IER3, IMPA1, RHOC, S100A14, PFKP, RPL6, ATP5F1E,
CCT8, RAB5IF, FTSJ3, MCTS1, POMP, RLIM, RTEL1, SLIRP, CCNG1, RPL21, HSP90AA1, ASCC3, ARHGAP29, TSLIG3A, GADD45A, PSMA6, NUCLEOLIN, FABP5, UQCC1, WSB2, UQCRFS1, ACTR3, NDUFA3, RPL23, GHITM,
CCNC, PKM, EZR, IFITM3, PROCR, SOX9, ZNF593, COPS4, RPLP0P6, PSMD6, RPL7, HSPA4L, BLVRB, DLD, ATP5F1C, HSPA4, DYNLT1, NDUFB4, PSME2, HSPA8, RDH11, FAT1, GPN3, ANXA1, ANXA6,
SNX3, STK39, PDCD6IP, RTN4, YWHAQ, PYGL, EIF3K, PMAIP1, GOT2, MKNK2, ARPC1A, HLA-C, KRT19, GCSHP5, TM9SF2, CDH3, B2M, RBBP8, COX6B1, NOMO2, MTCH2, NDUFB8, ATP5PB, TMA7, EEF1D,
LGALS1, RPS23, COMMD8, ECI2, EIF2S1, SSBP1, NGRN, MRPL3, PSMD12, HK1, SUB1, TRAPPC4, PFN1, ALDH1A3, TMEM126B, CHST15, TP53I3, LYRM1, COX6C, MXRA7, EIF4H, MAT2B, GDF15, LAPTM4B, SARS1,
SEC31A, HSD17B10, KLK6, TUBB6, PRDX1, ANXA2P2, NBPF14, PTPRO, NARS1, ARL6IP5, S100A11, CAPN2, UCHL3, CXADR, TNFRSF12A, AMZ2, HIF1A, HSPA5, PTGES3, TXNRD1, MRPL33, ATP5MG, UQCRC2, DBI, SEC61B,
CS, UQCRB, PMPCB, ANXA2, RPL34, MICU2, CRABP2, DAD1, ERH, NDUFA1, HLA-A, FAM162A, SERBP1, SRM, PGK1, PDIA6, PSMC1, LDHB

Down-regulated or lower (282):
ACAT1, ACSL5, ADIRF, ADM, ANP32B, ANXA10, AP2M1, APEX1, ARF1, ARL6IP1, ASF1B, ASPM, ATF4, ATRAID, BAG6, BANF1, BIRC5, BLOC1S5, BUB1B, BUB3, CBX1, CCNB1, CCNB2, CCT5, CD63,
CD81, CDC20, CDCA8, CDIPT, CDK2AP1, CDK4, CDK5RAP3, CFL1, CKS1B, CKS2, CLDND1, CNBP, COPZ1, COX8A, CPOX, CRIP1, CSNK2B, CST6, CTCFL, CUTA, CYC1, DDX39A, DDX39B, DEK, DSP,
DUT, ECI1, EEF1A2, EEF1B2, EEF2, EIF4B, EIF5A, ENC1, FAM89B, FAU, FBL, FEN1, FXR1, GAS6, GLG1, GNAS, GNG5, GPI, GPX1, GPX4, GSTO1, GSTP1, H1-0, H1-10, H2AX,
H2AZ1, H2AZ2, H3-3B, H3P6, H4C3, HDAC1, HINT1, HMGB1, HMGB2, HMGB3, HMGN2, HMMR, HNRNPA0, HNRNPA1, HNRNPA2B1, HNRNPA3, HNRNPAB, HNRNPF, HNRNPM, HOXA9, HSD17B11, HSPH1, ID1, ID2, ID3,
ILF2, IMMT, ISYNA1, ITGB4, JTB, KDM1A, KLF4, KLHDC2, LASP1, LGALS3, LOC100505584, LSM4, LTA4H, LTBP3, LY6E, MALL, MARCKSL1, MCM2, MCM3, MCM5, MCM6, MCM7, MSX1, MT1E, MT1F,
MT1G, MT1HL1, MT1X, MT2A, MTCH1, MYC, MZT2A, NARF, NCAPD2, NDUFS6, NME1-NME2, NONO, NOP53, NPTN, NQO1, NUCKS1, NUP107, NUP85, NUSAP1, NUTF2, ODC1, P4HB, PALLD, PBK, PCBP1,
PCLAF, PDE4B, PDIA3, PERP, PI4KAP2, PIMREG, PLK1, PLP2, PNRC2, PPP4C, PRC1, PRKACB, PRMT1, PRPF19, PTENP1, PTMA, PTMAP5, PTTG1, PUF60, QARS, RAC1, RACGAP1, RAD21, RANBP1, RBBP4,
RBBP7, RBMX, RBP1, RGS2, RNASEH2A, RPA3, RPF1, RPL10A, RPL11, RPL12, RPL13, RPL13A, RPL13AP6, RPL14, RPL15, RPL18, RPL18AP3, RPL28, RPL29, RPL3, RPL31, RPL32, RPL36, RPL36A, RPL38,
RPL39, RPL4, RPL5, RPL7A, RPL8, RPL9, RPLP1, RPS12, RPS14P3, RPS15, RPS16, RPS18, RPS19, RPS24, RPS28, RPS29, RPS3, RPS3A, RPS4Y1, RPS6, RPS8, RPS9, RPSA, RTN3, S100A10,
S100A4, SAT1, SCG2, SDHA, SDHAP1, SEM1, SERPINE2, SET, SFPQ, SLBP, SLC25A6, SLC38A2, SNHG32, SNRPA, SNRPB, SNRPD2, SNRPF, SPDL1, SRSF2, SRSF3, SRSF6, STARD7, SUMO2, SUPT16H, TCEA1,
TCF7L2, TENT4A, TGIF1, TK1, TMBIM6, TMEM258, TMSB10, TMSB15A, TOMM6, TPD52L2, TPI1, TRAP1, TRIB1, TRIM28, TRIP13, TRMT5, TROAP, TSC22D1, TYMS, UBA1, UBA52, UBB, UBE2C, UBE2S, UBE2Z,
VPS51, VTI1B, WASHC3, XPO1, YBX1, ZDHHC6, ZNF207

Study: GSE6263
